# SAC3D1

Organism: Homo sapiens
Source: Harmonizome dataset CM4AI KOLF21J CRISPRi Gene Perturbation Atlas
Set type: gene perturbation
Association: gene-gene perturbation associations by differential expression of gene A following perturbation of gene B
Measurement: gene expression by RNA-seq

SAC3 domain containing 1.  (NCBI Entrez Gene Database, 29901)

Increased expression (262):
HLA-DMB, ENTHD1, TRIM50, TRIM17, LOXL4, ALOXE3, GPR132, TNFSF15, GALNT15, KCNJ1, ALG10B, DUSP10, LIPH, SLC6A12, NPFF, SRL, HSD17B13, SPOCK2, VIT, SPMAP2L, SYTL5, LRRC32, AKR7L, LTF, GZMM,
SLC26A4, SLC6A17, OR1F1, GJB3, SHE, CRYGA, CDH5, PTGS1, MYO16, LGALS4, ZNF503, SLC6A4, FGF21, EVPL, LGALS2, LY86, AGTR1, ETV2, TMPRSS11F, SIX2, ABCA6, MAGED4, MS4A14, GNAT1, SIRPB1,
PLCH2, AZGP1, DMRTC1B, SIGLEC5, DDN, PDYN, SSTR3, TNFSF10, GPR26, AKR1C2, CELF3, CALN1, TRIM74, TRPV6, HAS1, BAAT, GPR75, ERVFRD-1, AVPR1B, AANAT, GPR35, ALX4, MGAT4D, PDC, OR6C68,
C20orf202, ACSL5, ADRB1, TTR, TMEM275, PLAAT4, TEKTL1, CIMIP7, PNMA6F, THSD8, TMEM238L, SMIM43, OR52P1, GLYATL1B, MUCL3, TEX46, GARIN5B, SPATA22, KHDC1L, TLR1, LRIT3, OR2AT4, CFAP99, PTPRH, GGT6,
PCDHA7, ATP13A5, ISM2, ZNF98, TAS2R5, MYOT, CCR3, ZNF705D, FAM228A, KL, PRDM7, RNF183, ACE2, GDF7, DDTL, SAMD11, C9, C7orf57, TSSK4, NOX1, NGB, LMOD3, IFITM5, PRSS55, TRIM29,
BCO1, PTGDR, RGCC, ALOX15B, HRCT1, C5AR2, CARD9, ZCCHC12, ABCA13, C20orf144, KLK3, SLC25A52, FNDC1, GLOD5, QNG1, SCML4, AQP6, AQP7, KLF1, C11orf97, GRK1, FATE1, SLC6A13, CLDN34, TAF7L,
ZNF541, NXNL1, SLC13A5, C2CD4A, SAMD5, HES2, SLC36A2, PITX1, GPR62, CCNI2, OR13G1, NMBR, GPR150, SERPINB3, TWIST1, GBX2, BTBD16, ERAP2, SMPD1, SGCA, DRC7, IRX5, ZC3H11B, ADRA1B, RASL11A,
PSMA8, SLC17A8, LY96, CACNA2D4, HLA-DQA1, FGF16, PPP1R3G, TAS2R41, KIF19, RP1, SPHKAP, SIGLEC14, IL32, OLFML1, TMSB15C, SLC22A5, ID2, MOGS, MAP3K11, LRP11, CTNNA2, BOK, TMCO1, SLC4A1AP, CRACR2A,
NME4, SEC22B, ACADM, PPP2R5B, LRFN3, SURF4, SUOX, SAR1A, AKIRIN1, ISG20, HDAC2, CSTL1, CEND1, TMEM255B, SNX16, GART, DNAH11, FCSK, ANTXR2, C19orf44, NFE2, KLRK1, SOX13, MXRA7, HMBS,
GSG1, HEY1, CTXND1, GALR3, C16orf54, HCST, TNFRSF18, CEBPA, ADCK5, HSF5, PEX5L, TMEM106B, TTC39C, PTPRT, ZNF844, KATNB1, NAE1, GDF9, SETD3, ASTN1, CAPN10, PCDH15, MTCH2, SHLD2, MAFB,
SMC4, SOD2, SUGP2, WFDC3, TSPAN14, EIF3D, NLGN4X, UBE4B, MID1, NDUFS1, EIPR1, TAMM41

Decreased expression (102):
DACT3 PDGFRL LOC112694756 ADAMTS4 CD1D TMEM151A LCN10 NUDT18 TP53INP2 GPR78 NABP1 PKP1 GGN PDE6A PVALEF GGTA1 POM121L2 EMILIN2 ZNF688 GDF6 IL1R1 ZNF570 SPRR2F CCR6 LTBP2
PTPRD PHF6 ANKRD65 CLEC4C ACOT13 DENND1C LSMEM1 CDC50B ABCB5 NOP53 PHF21B SPMIP8 UBE2Q2 USP32 SLC25A29 TGFBR3 AKAP3 BAALC ADCY2 RNF215 IRAK3 THRA WASHC1 PILRA MPZ
NACAD VWF PPOX GLB1L2 QRFPR TRAIP RCHY1 DNAJB6 GLB1L NUDCD1 AK8 CDH12 CCZ1B MECOM MASP1 MRPS31 SDR42E2 DCUN1D4 HCN1 ZNF565 MIDEAS DPF2 GPRASP2 FANCA BTN2A2
LMTK3 REPS1 ZFP90 STC1 LPAR3 HTATSF1 GPC4 TCF19 MYO15A ALDH1B1 ALDH18A1 DNAJC7 FDX2 RAD51 KIF13B ZNF205 HAUS8 MRPL27 SCD5 MECR PEX11A SNAP47 KDM5C SGO1 NME6
IRF2BPL PCCA
